# CB-02-XL81_1uM

Organism: Homo sapiens
Source: Harmonizome dataset NIBR DRUG-seq U2OS MoA Box Gene Expression Profiles
Set type: drug perturbation
Association: gene-drug perturbation associations by differential expression of gene following drug perturbation
Measurement: gene expression by RNA-seq

Dose=1uM, Deoxypodophyllotoxin, Cyclooxygenase-2 Inhibitors;Angiogenesis Inhibitors;Non-Steroidal Antiinflammatory Drugs targeting CASP3, PTGS2 (Novartis, 345501)

Increased expression (427):
TAGLN, ATP6V0B, TIMP1, MT2A, HRNR, UPP1, CSRP1, PLAUR, HSPA8, CDC20, SDC4, LINC02762, RANGAP1, PDLIM4, KRT17, INSL4, PHLDA2, SPHK1, RHOC, CCL3, ARFGAP1, TGM2, PCSK7, IL24, KISS1,
KRT34, TRPM2, EIF6, IL11, ZNF593, EIF4EBP1, TIMM13, SLC52A2, PFDN2, LTBR, SEMA7A, CD63, DVL1, SYNGR2, GADD45GIP1, IMP4, IL18, KRTAP2-3, RPS19BP1, RPSA, GSTO1, MICALL1, SSR3, ADRM1, MRPS34,
SYTL3, HMGA1, CLIC1, SMAGP, GSTP1, CIB1, TM4SF1, NOP16, ESM1, C11orf24, BCL2A1, TOMM40, CCNB1, FAU, MYL9, AUP1, ACTG1, KIFC3, ITPA, RACK1, EXTL3, CLMB, FBXW5, SLC39A13, TMEM147,
OSBP2, RUVBL2, WDR1, RHOF, TMBIM6, MAP7D1, PSMD2, COTL1, ZYX, WDR74, EXOSC4, RNF145, NME1, MAPKAPK2, SNU13, UBALD2, ARPC4-TTLL3, PHC2, PFN1, AMPD2, PES1, DUS1L, TXNL4A, FOSL1, TSPO,
ARC, MT1E, CDC42EP1, PPIF, YIF1A, EEF1AKMT4, HGS, MYDGF, TRABD, MAP2K3, PPY, ATAD3B, PLOD3, ID3, CD44, HLA-B, LRRC59, CTTN, ACTG2, TMEM208, CIAO2B, CAPN2, NCLN, SH3GL1, ETV4,
ATG101, COMMD5, MAPKAPK3, JMJD6, TRAF1, FGF1, MRPS2, TSSC4, EMILIN2, MRTO4, FRMD6, ARHGAP22, TIMM50, WDR46, ROBO4, ZNRD2, ELOVL1, OCIAD2, MRPL12, FOXD1, FGF5, HSP90AB1, CXCL8, PPM1F, SLAMF9,
DCTPP1, TNIP1, HLA-E, ARPC1B, KCNG1, EXT1, CSNK1E, CD59, GPSM1, SH2D5, PIEZO1, USP36, SLC25A39, CSRNP1, RSL1D1, HMOX2, EFHD2, TMBIM1, PTPRF, PUF60, NLRP3, PLK1, GUK1, UBTD1, RNF181,
PSMA5, VGF, IPO4, RRP1B, PTGES3L-AARSD1, TOMM34, GLRX, CHPF, POLR3H, CAPN15, PYCR1, PSMG3, SHISA5, POLRMT, LRRC8A, EIF3G, IFRD2, SPOCD1, FARSA, DHX37, EIF3K, IL32, SAR1A, HLA-A, SCYL1,
MTCH1, ARID5A, MRPL52, ZNF598, WWC1, PSMB7, MGLL, SLC7A5, PRMT1, BUD31, NPM3, MED10, MFSD2B, TOMM5, KRT18, ETV5, DLGAP4, PSMB3, SLC25A19, RAB32, POTEF, GLIPR1, CD81, TMED3, CAMK2N1,
TPD52L2, ZNHIT1, SLC35C1, TRIB3, LRRC47, SLC3A2, CD300LB, SEC61A1, SLC19A1, NOC2L, PI4K2A, SLC66A2, MLF2, ALPL, BOP1, UBA52, RRP12, RPL38, PIM3, NPDC1, LDHA, CCNI, RRP7A, ELOA, PLPP2,
EPHA2, GALE, LRWD1, MAFF, RPS2, RPL37, ATG4B, FASTKD4, BIRC5, RPLP2, SCG5, GPATCH4, COPE, RNF126, NOSIP, POMGNT1, NANS, PPP1R14B, POLR2C, KLF16, CD40, MCRIP1, MFSD12, ERCC1, POP7,
UBE2S, NFKBIE, SPNS1, SYDE1, PTRH2, QSOX1, CDC34, NDUFS7, ARFRP1, HBEGF, RPS15, E4F1, CLK3, CNN1, YRDC, BAK1, TAC4, PSMB6, CLPP, MRPL41, DUSP3, TACC1, GNL3L, PSMD3, RAB35,
PLEKHJ1, ATAD3A, ILK, NFKB2, CLTB, PRELID1, NIBAN2, S100A9, STX1A, P4HB, KCNMA1, CTU1, MRPS25, RELT, PSMB2, NOL6, MTFP1, BCL2L12, TNFAIP1, GRAMD1B, RPL8, ATOX1, POLR2F, BOLA2B, B4GALT2,
HDGF, GPR176, RPP21, EIF3D, CORO7-PAM16, SELENOM, SGTA, RHBDF2, CCL3L1, HMBS, RPL35A, MZT2B, TMEM109, SSR2, VASP, TMEM158, NOTCH2, PTTG1, CTPS1, ITGA5, SUPT4H1, MT1H, ANTXR2, AURKAIP1, ISG20,
NF2, PSMA7, RPL39, COMT, RFTN1, SAMD4A, TFRC, PDRG1, SAA2, GATAD2A, MOGAT1, EVA1A, TNFRSF12A, RIPOR1, DGKD, PLEKHB2, RANGRF, KRT15, CANT1, LAMB3, RPLP1, KDM5C, AEN, B3GAT3, NSUN5,
DNLZ, PPP6R1, CORO1C, IMPDH1, FSTL3, CEP83, ATP5F1E, TPI1, UNC45A, MROH6, SENP5, EIF5AL1, FLNC, SYNJ2, GDPD5, CNIH4, SLC6A8, MOB3A, COL13A1, NOP2, SURF4, SRMS, SRPRB, MYL12B, PTPRH,
CMTM3, LAMTOR1, RRP9, B4GALT3, FLNB, HPCAL1, THBS1, RPS25, NUBP2, AVPI1, RNF26, ESRRA, DNPH1, MTLN, SF3B5, NSMF, MDH2, PHB2, DUSP7, COX19, RPL28, INF2, ATP5F1D, SFT2D1, GRK6,
MICAL3, DOC2A

Decreased expression (444):
TUBB, DHRS2, CLPTM1L, EDN2, BMP4, TUBB4B, GADD45B, TMSB4X, TUBA3C, LOXL4, MAGED1, RRM2, TMEM37, MCM5, TPM1, HSD17B4, CARHSP1, FOXS1, STMN1, TUBB2B, MCM3, TUBA1B, KANK2, CSDC2, PLCXD1,
HSPA1A, MCM6, ZKSCAN2, TRIM16, ALDH3B1, COL1A1, ANXA8L1, SYNPO, MDK, MCM7, PCLAF, PMEPA1, DDB2, ID1, GINS2, CPA4, GSTM4, C1QTNF2, TUBA1A, GSN, KREMEN2, SERPINH1, SMIM29, RNF187, PRAME,
GNAS, FOXO6, HR, CXCL14, SCX, UCP2, FDXR, SLC12A7, C1orf198, LAMA5, TNNI3, HAPLN1, SOX4, ACKR3, PLCD1, GPR162, SSC4D, CNPY4, MFAP2, TK1, PAQR4, PDLIM1, RAB43, CBX2, TUBA1C,
WNT11, TRIR, SPACA6, COL16A1, SMAD6, ADGRG1, MXD3, TYMS, TCP11L1, AK5, MAB21L4, LMCD1, DDIT4, HRCT1, TUBA4A, CBX4, HNRNPD, UBL4A, S100A10, PODNL1, IDH2, MISP, E2F1, HNRNPA2B1, JADE1,
GABARAP, SAC3D1, JUND, UBTF, ROGDI, CYB5A, LRIG1, TNNT1, CXXC5, KPNB1, CTSL, MUSK, MAGED2, F2R, TMEM106C, ABLIM1, C1QTNF12, AHNAK2, ABHD4, ARHGEF40, TP73, CRIP2, PTMA, CIRBP, NME3,
WNT6, DSN1, KRT8, SVIP, OLFML3, AKIP1, CAV1, LRRN1, TP53I11, YPEL3, IRS1, CDT1, RIMS3, GPC1, CLIP3, RBM3, PLAC8, LDLRAD4, MINDY4, FOLR2, EEF1A1, ASS1, SOCS1, FZD2, BEX3,
UBC, NES, EHD2, PLXNB2, E2F2, TPGS2, SOX12, CDKN1C, CDK4, SHMT1, ZNF467, MTA3, PCLO, PRIM1, WDR76, CDPF1, PDXK, RBP1, SDC1, NXN, RPL3, TUBB4A, CALM2, ALOX5, NINJ1,
NR1D1, S100A4, TRO, HDGFL2, CRABP2, SKA2, GAS6, RBFOX2, HCFC1R1, ZNF580, UXT, SNRPN, MOV10, ARL3, APEX1, DNAJC1, PCOLCE, RAB11FIP4, PER3, TUBG1, TCF7L2, TNNT2, NPPC, THOC6, CENPF,
STEAP3, RNPEP, SPARC, CNFN, TOP2A, TCEAL2, CLIC3, UNG, KIF20B, APLP1, GLIS2, TCF19, VPS72, SERTAD4, HBP1, NREP, SERPINE1, RARRES2, YBX1, SLC25A1, FAM111A, CLDN4, TP53I3, ADGRB2, ZNF740,
RHOBTB3, HES6, TNRC6B, NACA, NEFL, EEF1A2, PCBP1, CENPM, BCL7C, GXYLT2, PHLDB1, APOBEC3B, ACAA2, SNRPA, TNFSF9, FXYD6-FXYD2, ARF5, SPTAN1, RFC2, EID2B, AARD, RING1, ZMYM3, SF3B6, TAFA5,
RBM23, RNF103-CHMP3, AMIGO2, NONO, TGM1, EFNA1, ARL4D, HNRNPM, IER5L, SCD, APEX2, LOC102724023, TIAM2, FSCN1, ANXA2, TECR, RASSF4, MN1, DAND5, DNMT1, PYGO2, HAUS4, ARID1A, GSTT2, KRT80,
PRAG1, CCDC80, IER5, NFKBIA, SH3BP5, HOXB7, CHMP1B, RGMA, UBAP2, PLK2, MYL6, ALDH7A1, FN3KRP, WBP1, CCDC24, VMP1, QPRT, TUBGCP3, CLU, LPCAT3, PDK2, PIDD1, CMBL, UBE2C, FKBP9,
MARCKSL1, POLA2, ARSI, SDC2, PKMYT1, CADM3, GPX1, GALNT17, CHD4, ARL4C, FLOT2, NCAPH2, FEN1, SGCA, RUSC1, SMARCA4, KIF26A, CDCA3, ZC4H2, TMEM200C, CFDP1, CLSPN, AP2M1, HNRNPR, TXN2,
TEF, CTDSPL, VASN, CREB3L1, RMI2, FKBP1C, KCNJ3, TLN1, TPT1, OSBPL10, LOXL1, NUDT18, MMP24, BRD3OS, MTHFD1, GAMT, TUBB6, AP1M2, ZCRB1, DYSF, KDM5A, SLC22A17, ACYP2, TREX1, SEPTIN3,
NIPSNAP1, TAF9, MPC2, PDLIM2, RBFA, DNAJB1, HDLBP, SREBF1, IFT52, NDN, UGP2, DNAJB2, ANP32A, PKM, HPS4, ZKSCAN5, FSTL1, THTPA, RASSF7, TUFT1, FKBP3, IMPA2, AMPH, WWC3, SENP1,
INVS, CALM1, NRM, SLC29A4, CACFD1, ELFN2, HOXC6, CCDC28B, ADAR, FTL, EVL, FGF21, BEST1, SDC3, SERPING1, AP4M1, PHPT1, DEPDC5, GSTZ1, ZWINT, ING3, RNF138, ERP29, RPL5, MAGED4B,
SAMD11, RPS27L, RTN4R, PCNA, SPTB, ZNF404, CKAP4, SLC12A5, COX7C, CSKMT, NANOS1, RAP2B, BRCA1, PHGDH, LRRC37B, MAGEF1, CTSH, SLC33A2, THAP7, SPG21, CHAMP1, HSPB1, EPHB3, LDB2, GINS4,
PAPSS1, KCNH2, DHX9, BIRC7, ARID1B, SSH3, LCTL, DYNC1H1, SPATA33, SPIRE2, CLDND2, CDKN2D, TFDP1, TRRAP, BBC3, CCDC102A, MAGEA1, FADS2, ARL6IP1

Link: https://pubchem.ncbi.nlm.nih.gov/compound/345501
